Set: nadolol-3359
Species: Homo sapiens
Database: Harmonizome dataset CMAP Signatures of Differentially Expressed Genes for Small Molecules
Set type: small molecule perturbation
Association: gene-small molecule associations by differential expression of gene following small molecule perturbation
Measurement: gene expression by microarray

Increased expression (99):
- ISG20L2 (interferon stimulated exonuclease gene 20 like 2)
- TEX14 (testis expressed 14, intercellular bridge forming factor)
- ACTC1 (actin alpha cardiac muscle 1)
- MUC5B (mucin 5B, oligomeric mucus/gel-forming)
- CTSS (cathepsin S)
- FMO5 (flavin containing dimethylaniline monoxygenase 5)
- RNF19A (ring finger protein 19A, RBR E3 ubiquitin protein ligase)
- PLCH1 (phospholipase C eta 1)
- ABCC2 (ATP binding cassette subfamily C member 2)
- PLCH2 (phospholipase C eta 2)
- ASAP3 (ArfGAP with SH3 domain, ankyrin repeat and PH domain 3)
- CRKL (CRK like proto-oncogene, adaptor protein)
- MGC12488
- TEF (TEF transcription factor, PAR bZIP family member)
- GABRR2 (gamma-aminobutyric acid type A receptor subunit rho2)
- TNFRSF14 (TNF receptor superfamily member 14)
- LRIG1 (leucine rich repeats and immunoglobulin like domains 1)
- ARVCF (ARVCF delta catenin family member)
- RAB3B (RAB3B, member RAS oncogene family)
- MYL4 (myosin light chain 4)
- MCOLN1 (mucolipin TRP cation channel 1)
- CD248 (CD248 molecule)
- H2BC11 (H2B clustered histone 11)
- MAFF (MAF bZIP transcription factor F)
- TBXA2R (thromboxane A2 receptor)
- DTNA (dystrobrevin alpha)
- SPTLC3 (serine palmitoyltransferase long chain base subunit 3)
- RAB6B (RAB6B, member RAS oncogene family)
- APOBEC1 (apolipoprotein B mRNA editing enzyme catalytic subunit 1)
- LDLRAD4 (low density lipoprotein receptor class A domain containing 4)
- MST1L (macrophage stimulating 1 like (pseudogene))
- WSB1 (WD repeat and SOCS box containing 1)
- ARTN (artemin)
- FRMD8 (FERM domain containing 8)
- RAB11B (RAB11B, member RAS oncogene family)
- NFKBIB (NFKB inhibitor beta)
- TAS2R1 (taste 2 receptor member 1)
- SLC35D1 (solute carrier family 35 member D1)
- PLXNB3 (plexin B3)
- EFNB3 (ephrin B3)
- DEAF1 (DEAF1 transcription factor)
- PPP1R9A (protein phosphatase 1 regulatory subunit 9A)
- NR2F1 (nuclear receptor subfamily 2 group F member 1)
- HEMK1 (HemK methyltransferase 1, mitochondrial release factors N(5)-glutamine)
- RND1 (Rho family GTPase 1)
- RUSC2 (RUN and SH3 domain containing 2)
- AFF1 (ALF transcription elongation factor 1)
- STMN1 (stathmin 1)
- SIRT5 (sirtuin 5)
- STAB2 (stabilin 2)
- GRM6 (glutamate metabotropic receptor 6)
- ACOX2 (acyl-CoA oxidase 2)
- TMUB2 (transmembrane and ubiquitin like domain containing 2)
- ICOSLG (inducible T cell costimulator ligand)
- SRSF7 (serine and arginine rich splicing factor 7)
- BCO1 (beta-carotene oxygenase 1)
- FAM30A (family with sequence similarity 30 member A)
- FYN (FYN proto-oncogene, Src family tyrosine kinase)
- SAMD4A (sterile alpha motif domain containing 4A)
- TSPAN9 (tetraspanin 9)
- CERS4 (ceramide synthase 4)
- NUP214 (nucleoporin 214)
- RNF5 (ring finger protein 5)
- MUC5AC (mucin 5AC, oligomeric mucus/gel-forming)
- NEUROD4 (neuronal differentiation 4)
- ELL (elongation factor for RNA polymerase II)
- PDK1 (pyruvate dehydrogenase kinase 1)
- LIF (LIF interleukin 6 family cytokine)
- ADAMTS13 (ADAM metallopeptidase with thrombospondin type 1 motif 13)
- KCNK10 (potassium two pore domain channel subfamily K member 10)
- AQP3 (aquaporin 3 (Gill blood group))
- DMP1 (dentin matrix acidic phosphoprotein 1)
- FCMR (Fc mu receptor)
- MAP1A (microtubule associated protein 1A)
- NME5 (NME/NM23 family member 5)
- SOCS3 (suppressor of cytokine signaling 3)
- CBL (Cbl proto-oncogene)
- AUTS2 (activator of transcription and developmental regulator AUTS2)
- EMSY (EMSY transcriptional repressor, BRCA2 interacting)
- CLSTN3 (calsyntenin 3)
- POMT2 (protein O-mannosyltransferase 2)
- CALM1 (calmodulin 1)
- HEG1 (heart development protein with EGF like domains 1)
- ACYP1 (acylphosphatase 1)
- CCDC93 (CCC complex scaffolding subunit CCDC93)
- HTR1F (5-hydroxytryptamine receptor 1F)
- MAPT (microtubule associated protein tau)
- UCN (urocortin)
- FZR1 (fizzy and cell division cycle 20 related 1)
- PEX3 (peroxisomal biogenesis factor 3)
- SUGP1 (SURP and G-patch domain containing 1)
- RAB33A (RAB33A, member RAS oncogene family)
- GPR3 (G protein-coupled receptor 3)
- TM4SF1 (transmembrane 4 L six family member 1)
- TFAP2A (transcription factor AP-2 alpha)
- CRYGD (crystallin gamma D)
- EGR1 (early growth response 1)
- LRRTM2 (leucine rich repeat transmembrane neuronal 2)
- TDRD3 (tudor domain containing 3)

Decreased expression (97):
ACSBG2, ACTL8, ADAMTSL3, AMPD1, ARHGAP4, ATP8B2, B3GNT3, BAHCC1, BCL11B, BEGAIN, C11orf16, C8orf44, CCDC121, CCDC71, CDH10, CEACAM4, CHRM3, CHRNB1, CNTFR, CNTN1, CUL9, CYP4F12, DCBLD2, DTX2, EDAR,
ENO3, EVPL, FADS2, FAM120C, FANCE, FGF23, FGGY, FKBP1B, FLRT3, FOXI1, GFI1, GNG13, GPR143, GSTT4, HDAC11, HDAC5, HIVEP3, HLA-DMB, HOXC5, IFNAR1, INKA2, INPP5B, KBTBD11, KCNK12, KIAA0319L,
KLHL25, KRT31, LIME1, LRP2, LZTS3, MAGEA6, MORN1, MRPL41, MYOZ3, NELL2, OPA3, OPLAH, PADI1, PAIP2B, PCDHA5, PENK, PLEKHF1, POPDC3, PRODH, PSME3IP1, QPCT, RAB3A, RAB40C, RASSF8, RELN,
RIBC2, RNF39, RPL13P5, SCARA3, SCGB2A2, SLC16A6, SOX12, SPINK5, TBC1D19, TCTN2, TDRD12, TENT5C, TGFBR3, THRB, TM7SF3, TMC7, TMEM212, TRDMT1, TUBA4B, VPS9D1, XDH, ZFHX2
